Organism: Homo sapiens
Source: Harmonizome dataset LINCS L1000 CMAP CRISPR Knockout Consensus Signatures
Set type: gene perturbation
Association: gene-gene associations by differential expression of gene A following perturbation of gene B
Measurement: gene expression by L1000 assay

Increased expression (249):
RPS4Y1, TOX3, BTBD3, NR2F1, DACH1, AKR7A2, ASPN, LGR4, LGR5, SLIT2, SEPTIN10, TMSB15A, THY1, CLGN, FBN1, DNMT3A, ENPP1, PFKL, MYO5C, FASN, ACAT2, PHACTR2, USP7, ADGRF5, PLXNC1,
DDAH1, KDM5D, IMPA2, RPS6KA5, RAPSN, PIR, EFNB2, TARDBP, SCGB1D2, CD300A, SUB1, PER3, CASP10, SPRY1, INSIG1, SREBF1, TIMP3, CPE, RNASE1, DAPK1, CDC20, LAMP5, POSTN, TFF3, ACKR3,
COL10A1, FGL2, PTPRN2, FCGR2B, CDS1, CPVL, LIMCH1, RXRA, TBC1D9, FADS1, THAP12, HMGB3, AKR7A3, HLA-DQA1, SCD, CTBP1, TMEM106C, ARHGEF12, PRC1, NID2, CILP, HEPH, FRZB, KLHL23, PTGIS,
PEG3, DDHD2, ZBTB20, GUCY1B1, ADH1B, SYNJ2, DHCR7, CREB1, CLEC7A, DACT1, GAS1, OLFM1, DHCR24, COL14A1, SCUBE2, SPRY2, SLC39A6, PBX1, RCAN2, COL3A1, CDH11, LOX, HPGD, RNF38, PMP22,
SLC37A4, PCNX4, GET1, IQGAP2, TMEM47, FBLN1, HMGN5, PEX2, GREM1, CRY1, PDGFRL, KIF1B, RBBP8, SLC38A1, THBS1, ACYP1, NELL1, IFT81, ZWINT, CCND2, MLPH, PUF60, CALD1, KIF1A, SLC35E2B,
BMI1, TFAM, SEMA6A, DGKZ, NUP210, HSD17B2, MS4A6A, ABCD3, DEGS1, TMPRSS4, NSMF, F2R, AEBP1, MECOM, NIPSNAP2, GNAO1, EHBP1L1, NAXD, LRP8, MDFIC, DBF4, QKI, THAP9-AS1, HMGB1, ALDH3A2,
CRIP2, KIF20A, PLEKHF2, RUFY3, ENOPH1, GAS2, DPM3, SPIN1, PLN, AURKA, LTBP1, CKS1B, PSD3, GUCY1A1, ITM2A, CHST1, FBXO5, HPCAL1, PIMREG, NREP, GPX2, LOXL1, ANGPTL2, PRKDC, PCDH17,
TPSAB1, ITPR3, MS4A4A, ABCG1, SNX7, CEBPA, MSANTD2, CHMP6, GSE1, COL4A5, PCSK6, LRRC15, CD36, ECT2, DCPH1, COMP, SKP2, TBXAS1, TFDP1, SEC23A, TRMT5, H2AZ1, CELF2, MCM7, ANXA4,
FST, GAS6, C4BPB, EMP2, ARHGAP29, PER2, BCHE, MBL2, ESR1, DPT, C1QTNF3, DDX3Y, SQLE, FOXM1, SPA17, ADAM9, PDGFRA, LAMA5, AKT1, LGALS13, PAK1IP1, MAD2L1, TMT1A, PBK, RPS6KA2,
SOCS5, CISH, DCN, EIF1AY, PRDX2, SKIC3, EXOSC8, HNRNPA3, SDC2, PPA2, H2AX, AGR2, NELFB, KIF14, ATP2A3, CTSK, FDPS, NINJ2, P4HA1, FANCL, DPYSL2, ISOC1, SLC2A4RG, AURKB

Decreased expression (249):
GAPDH, IFI27, KRT14, MT1X, MX1, LGALS3BP, CSTA, HSPA1A, ISG20, LTF, SPRR3, KRT13, KRT6A, SERPINB2, KRT5, IFI6, IFIT1, CRYAB, RBM34, PTHLH, RHCG, STAT1, CXCL5, MMP9, CNOT4,
TRIM22, IFIT3, GSTP1, MT1G, ISG15, UBE2L6, MT1HL1, KRT6B, HERC6, IFITM1, MT1F, CXCL8, GPRC5A, CA12, IFI44L, GABRP, OAS2, MT1H, ANXA1, SPRR1B, RFTN1, IKBKE, SIRT3, TNFSF10, TNFAIP3,
PLSCR1, ADM, SLC2A5, H2BC5, PRAME, CD74, MALL, NIBAN1, MVP, MT1E, RPL14, C3, XIC, SAT1, TM9SF3, LAMP3, AQP3, IGFBP2, IL32, KRT15, CHI3L2, LAMC2, MAL, H2AC6, SPRR2B,
MT2A, EIF2S3, DSG3, COCH, IGFBP6, RAB29, ALOX5AP, MMP7, HLA-B, SERPINB1, IL1RN, GRB7, PI3, RPS26, FLT3, AIM2, SLC4A1, CDKN1A, IRF9, PDZK1IP1, SP100, ZFP36L2, CXCL13, POU2AF1, CYB5R2,
SGK1, S100A10, MET, TNFRSF10B, GDI2, ATP6V1F, RELB, LCN2, IL1A, YPEL5, MAGEA3, KRT16, ARPC3, PPBP, IFI35, ADAMTS1, SP110, MX2, GALNT14, RND3, IGBP1, WBP2, PSMB9, TSC22D1, EIF3H,
IFI44, SSR4, HBEGF, SERPINB5, KLK10, TNFRSF12A, VAMP8, DEFB1, RPL36, TUBB2A, TCL1A, SLC1A1, PKP1, SPRR1A, TAP1, RPL29, EIF3F, CYP1B1, PHLDA1, NOP53, IPO13, IRF7, CD79B, POLG2, PRKCA,
DNAJB9, CA2, TLK2, DEPP1, CX3CL1, KYNU, MT1M, POLDIP2, CXCL1, PLAUR, TNFRSF21, MAP3K7CL, JCHAIN, SOX9, GNAS, PMEPA1, SAP30BP, ATOX1, C1S, SORBS3, ALDH1A3, CFB, GRN, LBH, RPS17,
HAPLN1, CRYBG1, PITX3, FKBP11, TFPI2, SOD2, TCN1, IFI16, MYL6B, CYP27B1, CD79A, HLA-F, RGS13, RAB13, TACSTD2, TGM2, DRAM1, SOX10, OPTN, LY6D, CYP1A1, MCL1, RGCC, NKX3-1, SLPI,
CLCA2, RAI14, CLIC3, SMURF2, RNF125, LGALS3, TPM2, IL6, RPL35, OAS1, ALDH5A1, CD27, PDE8B, TNIP1, VEGFA, PSMB8, BMP2, OFD1, OXTR, DAXX, IFIH1, UBA52, PAX5, JMJD6, CXCL10,
CIAO3, NDFIP1, MME, CTSB, BIK, STATH, RPL36AL, PSAP, MYO1C, SLC18A1, BTF3, CD40, MAGEA12, ZBED2, GM2A, RSL1D1, KRT7, NCOA4, SHFL, BCL2A1, FABP5, RCAN1, TERF2, KLK11

Set: TTC38
tetratricopeptide repeat domain 38.  (NCBI Entrez Gene Database, 55020)
Link: https://ncbi.nlm.nih.gov/gene/55020
